MAF1 (DataSet_02_81)
Homo sapiens, KnockTF

Method: differential expression after knockdown or knockout of a transcription factor or cofactor; direction is not given

Most changed genes, in the source's order (500):
PSD3, STAB2, B3GAT1, PAG1, SNAP91, ARNT2, MFAP3L, EML1, PKHD1L1, ATP6V1G2, LOC100240735, GABRP, NRCAM, SCNN1B, SLC47A1, GOLGA6A, PRTG, STOX2, NRP2, CCDC141, DCC, RASGRF1, DTX1, ABCC6P1, ESR1,
SPAG17, ZNF385D, ANKRD18A, HMGA2, TDO2, MYL11, INMT, H4C12, USHBP1, EPB41L4A, CREB3L3, CLEC12A, SLC22A1, LILRB4, LGI1, AFP, COX6B2, CLEC7A, DCN, IGSF22, KMO, FAM171B, EPS8, DPYSL5, PKD1L1,
NLRP3, ZNF704, WFIKKN2, SIGLEC5, CPN1, KLF12, RSPH10B, ARSI, RNF112, ADA2, PGC, TRPM3, DPP6, FREM2, KRT17, SYNE1, COL16A1, BCL11A, SPNS3, ENOX1, CYP4F22, GCNT3, FREY1, PTPN3, IPCEF1,
MAP2, LDB3, SOX9, SRL, GNLY, ARPP21, MUC5B, KLK15, AGBL4, EBI3, NRXN3, ARHGEF5, CTTNBP2, C7, DCLK1, ADAMTS18, LEFTY2, KCNH6, NAALADL2, FER1L4, PLA2G10, SIX3, IGFBP2, CLU, PI16,
ISM2, SLC35F1, EID3, NEFL, MATN2, SAMD11, ATP10D, CCN6, MEGF11, PLA2G2A, GGTLC2, KLK5, LILRA6, ITIH3, CTNNA2, PYY2, L3MBTL4, ARC, BTBD6, USH2A, LIMCH1, IRAK3, RAPGEF4, MYL7, UGT1A6,
CACNB4, FLJ21408, KRTAP10-11, CRHR1, RARRES1, SMAD9, MYOM3, UMOD, MMP2, CALHM3, GEM, TRIM6-TRIM34, AUTS2, CD44, VCAN, TG, SLC6A4, ALDH3B2, SYCP3, ZNF462, SLC22A25, TTC23L, ACTL6B, LY6D, DMGDH,
NKD1, WWC1, FGF12, NR4A3, SCUBE2, FOXL1, DYNC2H1, MBP, ITGA6, KLKP1, LFNG, OSGIN1, PGAM2, SMTNL2, CTSE, LRP2, LILRB1, PADI1, SYN2, BMPER, LRRC10B, ADRA2B, ADAMTS2, RAET1K, FHL1,
LOC153910, CRIP3, TXK, GJA4, IQCF3, EPN3, NLRP7, INSM2, PODN, AGXT, OPN1SW, CDHR3, FBLN1, PTGR1, ZNF382, CLDN2, SIGLEC6, HLA-DRA, FOSL2, NXPH1, PROM2, CYP17A1, PKD2L2, AHNAK2, PMEPA1,
EPHA1, CRIP2, TYROBP, G0S2, UPP1, TNC, CD209, TFEC, CHN2, FZD10, F13A1, KDR, DSG3, SYT8, ACTC1, NHS, H1-0, TEDDM1, PRAMEF5, KLK8, CNTNAP2, KCNC2, RDH8, PRSS45P, TBX15,
CDO1, SLCO6A1, ATP13A4, NRG2, TREM1, CLSTN2, SLC9A9, CLEC4A, DLX6, SLC34A1, PDX1, CYP39A1, GP2, LOC440700, PRSS1, F2, PRUNE2, CACNA1B, LY96, TGFA, TAGAP, EPSTI1, CRYAB, SIGLEC9, ZNF365,
IRX4, INHBE, SYN1, CSH2, SELPLG, CCDC85A, KCNQ2, PRG4, PAQR5, ZIC1, ABCA9, OLFML2B, GPR155, TTLL6, LRRC15, MYO1H, TACSTD2, IFIT1, OLIG2, KRT222, LOC284798, PKD1L3, CC2D2A, COL1A2, TMEM130,
TFAP2C, GPX2, RGMA, SYT11, SLC6A12, ADCYAP1, COL4A6, TMIGD2, PRSS2, ELAVL3, DTX3, SLC22A11, OSCP1, ALPK3, GPR137B, CCKBR, C9orf43, CD300LB, MYT1, SIRPB2, AJAP1, KCNRG, SLC13A5, DUSP2, GAS1,
ART3, GPRC5D, ATP8B4, KLB, SVOPL, IGDCC3, DNAH2, PIWIL3, SEMA3G, TRIM26, GLOD5, CATSPERB, LRRN1, QRFP, CABP7, SHISA9, IL5RA, VSX1, BCAN, ADAMTSL3, MDFI, ALLC, CDS1, PSG1, GPR25,
TKTL1, LRMDA, NOL4, APOC2, NOXO1, RIMBP2, KIF26A, SLC4A4, MAP1LC3A, MSLN, RASSF8, MYO5C, CD180, ALDH1L2, GPR65, CDH18, SH3RF1, CADPS, F2RL1, KRT9, KSR2, VAT1L, WBP2NL, PRELP, CHRNG,
ADAM32, TLX1NB, LIAT1, BMP7, TNNC1, IGFBP5, CHST8, C2orf72, SSX4B, FAM149A, CRYBA4, TF, ATXN1, IL17RD, DSP, NECAB2, GLB1L3, FSIP2, H1-6, CHRDL2, RGL4, CELA2B, GALNT17, COL28A1, HBD,
CYP24A1, TOX3, SACK1C, MTUS2, SOX7, HS3ST4, FOLR2, DLGAP1, LGALS9, SPINK4, H4C5, RASAL3, FOXN1, GUCY2D, IRGM, PLEKHA6, HCK, KCNQ5, GRHL2, LAMB4, TGM5, CD5, GRM4, BTN1A1, HOXD3,
SPTBN5, ABCG5, BOLL, GNA14, CD300LG, EBF1, GSDMA, PCDH7, PNPLA1, TNFSF15, MOG, POU5F1P3, SERPINE1, ARG2, TLCD3B, CBLN1, WFS1, TBX21, ATCAY, ASS1, OPRM1, SGCB, XIRP1, AP1M2, DDO,
IL1RN, ADAMTS17, NANOS2, PCDH18, SYCE1L, AMBN, CAPN11, RND3, PDZK1, MAMLD1, NEDD9, NID1, DPEP3, ACOXL, ALPP, C1QTNF5, PRRT4, LY6G6D, CD200R1, ATF5, EPHA8, CHRND, SYDE1, SH3BP4, TFF1,
MT3, TMEM229A, SLC67A1-AS, THSD1, PHGDH, ZNF415, BNC2, FAM99A, GNRH1, HIF3A, ARHGDIG, SCN8A, DUSP8, MUC20, CDH1, TRPM5, PAK3, ZNF423, DNAH6, ATP6V1B1, PPP1R3C, KIAA1217, KCNJ2, ZMYND15, ZNF385B,
ANKRD31, ZAN, GAS2, ELAVL4, PLPP3, MNDA, CSF2, FZD6, CLEC1B, NPTX1, SLCO3A1, KCNA3, FAM43B, SCN10A, CPLX3, KRTAP10-10, PCDHGB7, MGAM, ROCK1P1, ANKRD44, RPPH1, RHOB, TNNC2, HPCAL4, MDGA1
